# Chlorambucil-4.5 mg/kg in Corn Oil-Rat-Heart-5d

Organism: Rattus norvegicus
Source: Enrichr library DrugMatrix
Set type: genes differentially expressed in rat or human cells and tissues after a compound
Resource: https://ntp.niehs.nih.gov/drugmatrix/

Up-regulated or higher (288):
Abcc1, Abi1, Acsl1, Adamts1, Add3, Adora3, Ahdc1, Ak3, Alb, Alcam, Anp32a, Aoc3, Apln, Apoa2, Apoc1, Apoe, Arhgef12, Arl6ip5, Atp1b1, Atp2b1, Atp5f1a, Baat, Bach1, Baiap2, Banf1,
Bcr, Bhlhe41, Bmpr1a, Bmpr2, Brd2, Bzw2, Ca3, Cabs1, Cacna2d1, Camk2g, Canx, Capn15, Casq2, Cavin1, Cavin3, Cblb, Ccdc86, Ccl2, Ccnd2, Ccng1, Ccnt2, Cd36, Cd47, Cd63, Cdc42,
Cdc50a, Cdh13, Cdk19, Chst10, Cipc, Cisd2, Clcn1, Cldnd1, Clic2, Clic5, Clu, Cnot7, Copz1, Cpd, Cpne3, Cpt1b, Creg1, Csde1, Csrp3, Ctsl, Cul5, Cxxc5, Cyp2c6, Dapk1, Dcn,
Ddx24, Ddx6, Desi2, Dnajb9, Dusp7, Dync1li2, Ednrb, Ehd4, Ephx1, Eps8, Erg, Faap24, Fabp1, Fgl2, Fhl1, Fitm2, Folr1, Foxa3, Fyttd1, Gadd45a, Galnt2, Gapvd1, Gc, Gda, Glod5,
Glul, Gnao1, Gpatch8, Gpr21, Gsk3b, Gstp1, Hacd2, Hddc2, Hectd1, Herpud1, Hip1, HIST1H4B, Hmga2, Hmgb2, Hnrnpa1, Hp, Hrg, Hspa5, Ide, Igfbp5, Il6st, Inhbe, Inpp4b, Ints13, Irf2bpl,
Itgb1bp2, Itm2c, Jade1, Kcnk3, Klf4, Klf6, Klf7, Klf9, Kmt5a, Lamp2, Ldb3, Lman1, LOC100125365, Loxl2, Maf, Magt1, Map3k12, Med1, Mef2a, Mgat3, Mgp, Mkln1, Mknk1, Mmp2, Mrpl18,
Mrpl43, Mrpl45, Mrps5, Msi2, Msl2, Mtdh, Mtmr9, Mxd4, Myadml2, Mylk3, Myo9b, Mypn, Nedd8, Nf1, Nfib, Nlgn2, Npm1, Nptxr, Nsa2, Nt5e, Oxr1, P4ha1, Paics, Palm2akap2, Papola,
Park7, Pccb, Pcmtd1, Pcmtd2, Pdia3, Pdk4, Pdlim5, Pdpk1, Pecr, Pex3, Pgap6, Phlda3, Pi4k2a, Plpp3, PMF31, Pola2, Popdc2, Ppargc1a, Ppp1r18, Ppp3ca, Prkaa2, Prkar2a, Psma4, Psma6, Psmd4,
Pts, Pum1, Pxmp4, Qki, Rab12, Rab8b, Rabl6, Rasa1, Rbbp7, Rbm25l1, Rbsn, Rcor1, Rgs4, Rgs5, Rhoa, Rnf166, Rock2, Rpl10, Rpl10a, Rpl39, Rpp14, Rps19, Rps20, Rps8, Rtn4,
Rxrg, Sars1, Sc5d, Scn4a, Scn7a, Serpina3c, Serpina3n, Sertad2, Sgcb, Slc25a30, Slc25a4, Slc4a4, Slc7a9, Sln, Smpd3, Snw1, Sorbs2, Spon1, Srrm2, St3gal6, Stard10, Stat3, Stt3b, Stx4, Sult1e1,
Dst, Sytl2, Tacr1, Tceal9, Tcf4, Tcp1, Tmed10, Tmed7, Tmed9, Tnrc6a, Tob2, Top1, Tor1aip1, Trappc5, Trio, Tsc22d2, Tsc22d4, Tsn, Ttn, Tubb4b, Txlnb, Txn1, Txnip, Ube2b, Ube2g1,
Use1, Usp2, Utp3, Utrn, Vps51, Wbp1l, Wdr37, Ybx1, Yme1l1, Zbtb7a, Zdhhc20, Zeb1, Zfp36l1

Down-regulated or lower (312):
Slc25a3, Gja1, Dlat, Acaa2, Gipc2, Calm3, Gypc, Dusp3, Msrb1, Rnpep, Ppp1cb, Decr1, Dennd2b, Larp4b, Ntmt1, Cav1, Ywhag, Emc2, Tmem38a, Sparcl1, Septin2, Irf7, Rraga, Ppp1r3c, Btbd1,
Me1, Lix1l, Acadl, Tnni3k, Atp5f1c, Arhgap21, Kmt2b, Mrpl3, Rps3a, Cycs, Egln3, Tnni3, Vdac3, Prph, Ugp2, Depp1, Marchf6, Mrpl17, RT1-Da, Rpl6, Kgd4, Aldh6a1, Gnb1, Ndufa3, Cox7a2l,
Shank3, Alas1, Wdr13, Guk1, Vdac2, Cox7b, Klc1, Penk, Tns1, Dhrs11, Ibsp, Tgm2, Atp5mc2, Mtus1, Zfp638, Acta1, Alas2, Pnrc1, Rab11a, Araf, Actn2, RGD1561181, Bmal1, Tppp3, Lamb1,
Smad5, Timm10, Atp5mc1, Dnpep, Ddit4l, Fh, C1qbp, Slain2, Trak2, Ndufa5, Ckm, Bsg, Btg2, Bola3, Myl3, Nme2, Cs, Mrps23, Fabp4, Psmd12, Tbca, Afg3l2, Hspb6, Smyd2, Acadm,
Prdx1, Atp5f1d, Scp2, Crat, Pacsin2, Nisch, Psme1, Rangrf, Cd74, Pdk1, Miga2, Atp5mf, Strn4, Nap1l4, Ndufs6, Slc12a7, Ndufaf8, Rps6, Cdv3l1, Fam162a, Hfe, Prdx2, Rpl23, Zfand6, Rbm39,
Slc38a2, Oxa1l, Apoo, Samm50, Ndufs2, Akt2, Pxmp2, Mrps18b, Retreg1, Rtl8a, Plpp7, Raly, Bri3, Hadhb, Rpl32, Sh3bgr, Micos10, Fos, Pgk1, Sdhd, Mdh2, Ltbp4, Tmem82, Fbxw5, LOC690109,
Mrpl28, Ptgr2, Macrod1, Atp5po, Hcfc1r1, Atp5pb, Kcnt1, Immt, Ndufb8, Hk1, Pgam1, Agl, Dsp, Pde4dip, Mrps14, Akt1, Tmcc2, Dennd5a, Spag9, Eln, Mdh1, Fmc1, Tmem126a, Rnf10, Adamtsl4,
Inpp5a, Fermt2, Fblim1, Htra3, Nek7, Sdhb, Ucp2, Vegfb, Col6a3, Cops9, Tmem65, Ndufa10l1, Uqcrh, Anapc5, Luc7l2, Rere, Hipk1, Nnt, Smpd1, Mfn1, Pln, LOC100910973, Lrpprc, Ptpn11, Col4a5,
Fhl2, Mcee, Rhot1, Coa5, Ndufs7, Mybpc3, Pole4, Plec, Sert1, Mrfap1, Hhatl, Habp4, Cryab, Acadvl, Myh11, Uqcrc2, Churc1, Smim7, Acta2, Pcsk6, Kiaa1191, Mrpl15, Tcea3, Pla2g5, Tle5,
Lmod2, Slc35f5, Wdr1, LOC685548, Col6a1, Ctbp1, Hspb8, Hadh, Tpt1, Ppa1, Hrc, Cox6a2, Phldb1, Vegfa, Flna, Mfn2, Ndufv2, Dram2, Atf3, Chpt1, Oas1b, Fam120a, Calm2, Srsf5, Ppp1r14c,
Acads, Mpc1, Nrbp2, Ldhal1, Ldha, Mtch2, Acat1, Myadm, Mims1, Acot13, Akr1a1, Chchd3, Copa, Trak1, Kat2b, Fundc1, Cdc5l, Mmp15, Trim63, Man1c1, Ywhah, Nudt4, Fth1, Tpm1, Ppif,
Grn, Clpx, Pkdcc, Akap17a, Tfrc, Rrad, Rpl29, Tmem41a, Iqsec2, Slc4a3, Mavs, Gspt1, Rack1, Sirt5, Idh3a, Mrpl41, Arid2, Sparc, Rps17, Mrps35, Ciapin1, Ldhb, Ndufb7, Spink8, C20h6orf136,
Cpt2, Tln1, Gpc1, Rps11, Ran, Snx3, Lamtor1, Sptbn1, Mtx2, Myh9, Cox5a, Coq10a
